33'4'5-Tetrachlorosalicylanilide-5 mg/kg in Corn Oil-Rat-Liver-0.25d
Rattus norvegicus, Enrichr library DrugMatrix

Set type: genes differentially expressed in rat or human cells and tissues after a compound
Resource: https://ntp.niehs.nih.gov/drugmatrix/

Up-regulated or higher (312):
Popdc2, Tmem256, Tmed9, Pigr, Emc10, Ifngr1, Immt, Timm8a1, Cyp1a2, Acad8, HIAT1, Ip6k1, Zfand6, C5l1, Bri3, Cnot10, Fem1b, Cand1, Acaa2, Ftcd, Clk4, Spop, Apoe, Aspg, Aif1,
Nfib, C9, Akr1d1, Mbl1, Retsat, Mrps7, Degs1, Btbd1, Plpbp, Sec11a, Abcb6, Rmi1, Cpt1a, Cdv3l1, Hexa, Arl2bp, Pxmp4, Alb, Xylb, Selenof, Serpina3c, Mlycd, Rbis, Lmbrd1, Hspa5,
Rpl12, Dusp11, Tmem38b, Uba2, Pck1, Serbp1, Os9, Itih4, Ece1, Lypla2, Sec23b, Rbm39, Psma5, Selenow, Ldhal1, C5h1orf210, Nedd4, Ppa1, Ugt2b15, Cyp2c6, Nme2, Tfam, Ndufv2, Plbd2, Atp5f1a,
Fbxw5, Marchf6, Dusp3, Nedd8, Mrpl18, Uox, Map2k5, Tmem14c, Sec11c, Snrpel1, Rbp1, Lrpap1, Havcr1, Asgr1, Snrnp25, Nptxr, Thada, C1qc, Luc7l2, Aadac, Rnf128, Zfc3h1, Ube2b, Mtarc2, Mdh2,
Uso1, Aldh3a2, Sypl1, Akr1c14, Apoa5, Sccpdh, Pabir1, Gpat4, Gc, Itih3, Uqcrh, Tmpo, Fndc3a, Gsta3, Jade1, Ibsp, Diaph1, Cp, Kdelr1, Cert1, Ppif, Pitpnb, Ndufa5, Ctsl, Ddc,
Adi1, Rpsa, Use1, Mpnd, Swi5, Acadm, Tacr1, Ostf1, Rack1, SULT1C1, Bpnt1, Zfp260, Gk, LOC679725, Zfp598, F10, Maob, Cmbl, Nudt7, Sult1e1, Upb1, UGT1A6, Stat3, Fahd2a, Tcp1,
Hprt1, Dpys, Timm10, Xpo7, Arf4, Adora3, Srd5a1, Urod, Tarbp2, Ppp1cb, Serp1, Ei24, Mgst1, Cib1, Tmed7, Slc40a1, Cxxc5, Pnp, Cept1, Babam2, Gda, Mpc1, Hspa8, Nfe2l2, Cd302,
LOC120101643, Sptbn1, Gnpnat1, Acsl4, Rbbp6, Isca2, Tbce, Dnajb9, Ammecr1l, Lamtor2, Ran, Spp2, Cox7a2l, Nnt, Acy1, Rbm8a, Pnpla2, Fam98a, Rsl1d1, Tars1, Apcs, Smpd1, Atp2b1, Galnt11, Mgmt,
Stard10, Lamp1, Acads, Mgat4b, Tram1, Eif3h, Ppp1r3c, Tgoln2, Ltap1, HSD3B, Larp4b, Ahcy, Cox18, Gnmt, Psmc2, Clp1, Sts, Erlin1, Kdelr2, Atp6ap2, Eif5b-ps1, Cbfb, Ccdc126, Vdac2, Ubqln1,
Rps6, Plcg1, Nr1i2, Angel2, Btf3, Cdc50a, Lcat, Pdia3, Sult1a1, Decr1, Bkgd, Macroh2a1, Pmpca, Ccdc47, Lsm5, Enpep, Kat2b, Pgk1, Apoa2, Baz1b, Fmo5, Pgam1, Slco2b1, Hsd17b6, Tbca,
Spcs3, Canx, Selenop, Bola1, Acadvl, Hmga2, Psma6, Chmp5, Hadh, Cdo1, Vdac3, Polr2g, Ubr7, RGD1564906, Serpina10, Pcbp1, Sparc, Ankrd13c, Col18a1, Acox1, Shmt2, Wbp1l, Hspe1, Ccl6, Grpel1,
Nlgn2, Serpina11, C4bpb, Rpl23, Txn1, Rps19, Copb2, Hacl1, Aifm1, Stt3b, Rpl6, Txndc12, Washc3, Glod5, C3, Vegfa, Pah, Pnrc1, Ephx2, Pitrm1, G3bp2, C2, Tspan12, Tsen34, Rtl8a,
Mfn2, Slc25a30, Ubl3, Fetub, Alcam, Yipf5, Psma4, Zfp36l1, Sult2a1, Ghdc, Arhgap21, Tmed2

Down-regulated or lower (288):
Aadat, Abat, Abhd14b, Acat1, Acly, Acox2, Acp3, Acsl1, Acss2, Acta2, Adh1c, Adh4, Adipor2, Adprs, Adtrp, Agt, Ak3, Akr1a1, Alad, Anapc11, Anapc5, Ang, Aox1, Apoa1, Arcn1,
Arhgef19, Asic3, Tat, Atp5f1c, Atp5f1d, Atp5mc1, Atp5mc2, Atp5pb, Atp5po, Atp6v0b, Atp6v1c1, Avpr1a, Azgp1, Baat, Bach1, Bsg, Bzw1, C1qbp, Ca3, Cavin3, Cfi, Chpt1, Cib2, Cideb, Cisd1,
Cldn3, Clk3, Clpx, Clu, Coa5, Comt, Cops9, Copz1, Cpn1, Cpq, Creg1, Crem, Crot, Csad, Ctdsp1, Cth, Ctsc, Cuta, Cxcl12, Cyb5a, Cycs, Cyp2a2, Cyp2c11, Cyp2c22, Cyp2e1,
Cyp3a18, Cyp3a23-3a1, Cyp51, Cyp7a1, Cyp8b1, Dab2ip, Dapk1, Dazap1, Depp1, Dgat2, Dhdds, Dhrs1, Dhrs11, Dhrs3, Dio1, Dnajc3, Dnase1l3, Dpyd, Dusp2, Ebpl, Echs1, Eci3, Eef1b2, Eef2, Eif2s1,
Eif2s2, Eif3g, Eif5, Enpp2, Enpp3, Ephx1, Esd, Etf1, Etfb, Ethe1, Fabp7, Fads2, Fah, Fbp1, Fbxo7, Fbxo9, Fgb, Fh, Fmo1, Fth1, G0s2, Gamt, Gbe1, Gck, Gckr,
Gjb1, Gldc, Glul, Grhpr, Gsta2, Gstm1, Gstt3, Haao, Hal, Hao2, Hhex, Hibadh, Higd2a, Hmgcs1, Hoga1, Hp, Hpn, Hrg, Hsd17b2, Icam1, Id3, Khk, Kynu, Lamp2, Lamtor1,
Ldha, Lias, Lrp1, Macrod1, Manbal, Manf, Masp2, Mbd3, Mcee, Me1, Mgat3, Micos10, Mif, Mpp1, Mrfap1, Mrpl32, Mrps16, Mrps23, Mrps5, Msl2, Msmo1, Mtarc1, Mtch2, Mvk, Ncln,
Ndufb8, Ndufs2, Ndufs7, Nipsnap1, Nit1, Nme3, Nr1h3, Nr1h4, Nrep, Nsdhl, Nt5e, Nufip1, Osgin1, Otc, P4hb, Park7, Pdia5, Pdk1, Pecr, Pemt, Pfdn1, Pkdcc, Pklr, Plbd1, Plg,
Plpp3, Pmvk, Polr2i, Pon1, Ppm1a, Ppp1ca, Ppp4r3a, Pqbp1, Prdx1, Prdx2, Proc, Prph, Psmb3, Psmb7, Psmc4, Psmd11, Psme1, Pts, Pttg1ip, Pxmp2, Rad23b, Rarres2, Rbm17, Rcbtb2, Rexo2,
RGD1561181, RGD1565157, Rida, Rnase4, Rnf10, Rpl32, Rpl39, Rps10, Rps11, Rps17, Rps3a, Rrp7a, RT1-Da, S100b, Sars1, Sdc2, Sdhb, Sdhd, Septin2, Serpina3m, Serpina3n, Serpind1, Sert1, Sigmar1, Slc10a1,
Slc22a18, Slc22a7, Slc27a2, Slc2a2, Slc37a4, Slc66a2, Slpi, Smim14, Stat2, Stbd1, Stmn1, Stmp1, Taldo1, Tcea3, Tm4sf4, Tmbim6, Tmem150a, Tmem176a, Tmem205, Tmem53, Tpsb2, Tpt1, Trim28, Tsc22d1, Tsen15,
Tsku, Tst, Tubb4b, Ubl4a, Ugp2, Uqcrc2, Urah, Vkorc1, Vmp1, Vps29, Vtn, Wdr83os, Ywhah
